# Azathioprine-54 mg/kg in Water-Rat-Kidney-3d

Organism: Rattus norvegicus
Source: Enrichr library DrugMatrix
Set type: genes differentially expressed in rat or human cells and tissues after a compound
Resource: https://ntp.niehs.nih.gov/drugmatrix/

Up-regulated or higher (373):
Aadat Abca2 Abhd14b Acaa2 Acadl Acsm2 Acta2 Acy1 Adora3 Adss2 Auh Agtrap Agxt2 Ahcy Ak3 Aldh6a1 Alg14 Anapc2 Ankrd37 Anp32e Anxa1 Apoe Apoo Arf4 Arf5
Arl6ip5 Asxl1 Atp1b1 Atp1b3 Atp2b1 Atp5f1a Atp5f1d Atp5mc2 Atp5mc3 Atp6v0b Atp6v0e2 Atp6v1a Atp6v1f B3galnt1 Bambi Banf1 Bckdk Bdh2 Bkgd Bmp4 Bnip3l Brd2 Bri3 Btbd1 Btf3
C10h5orf15 C1h11orf58 C5h1orf210 Ca2 Calml4 Canx Capn15 Cavin1 Cd63 Cd74 Cdc42 Cdc50a Cdk5 Cdo1 Chd1l Chdh Churc1 Ciao2a Ciao2b Cib1 Cidea Cisd1 Cldn7 Clp1 Cltc
Cltrn Cmpk1 Col5a1 Comt Cox5a Cox7a2l Cox8b Cpped1 Cpq Cryz Cs Csde1 Csrp1 Cstb Cth Ctsd Ctsf Cubn Cxhxorf38 Cxxc5 Cyp4a8 Dao Dcxr Ddx6 Decr1
Dgat2 Dhtkd1 Dio1 Dmgdh Dnaja2 Dnajc8 Dnpep Dpy19l1 Dstn Dusp2 Dusp7 Dync1i2 Dync1li2 Dynll2 Echs1 Eci3 Ei24 Eif2s2 Epcam Ephx1 Erlin1 Ermp1 Ethe1 Exosc5 Ezr
Fabp4 Farsb Fasn Fbxl5 Fbxw9 Fhl1 Fmo1 Fmo3 Folr1 Fth1 G0s2 G3bp2 Gabarap Galnt11 Gatm Gclc Gclm Gdi2 Glod5 Glul Glyatl2 Golga7 Grhpr Grpel1 Gsta2
Gstp1 Guk1 Hadhb Hao2 Herc3 Herpud1 HIAT1 Hibadh Higd2a Hmga2 Hnmt Hnrnpa1 Hnrnpk Hoga1 Hspa5 Hspa8 Iah1 Idh3g Il33 Immt Inhbe Inmt Isoc2b Itm2c Ivd
Ivns1abp Katnbl1 Kcna2 Kgd4 Kiaa1191 Kif3b Kifap3 Lage3 Lamp2 Lamtor2 Larp4b Ldha Ldhal1 LOC103690178 LOC120102456 LOC494529 LOC690109 Lrp2 Lyplal1 Lyz2 Macrod1 Maf1 Map3k12 Mapre1 Marchf6
Mccc1 Med20 Med6 Mgat3 Mgp Mmp2 Mpc1 Mpnd Mrfap1 Mrpl53 Mrpl9 Mrps23 Mrps30 Mrps31 Mrps5 Mrps7 Msl1 Msrb1 Mtmr6 Nat8f3 Naxd Ndfip1 Ndufs7 Nfe2l2 Ngdn
Nherf1 Nit2 Nlgn2 Nptxr Nr2f2 Nudt14 Nudt4 Nudt7 P4hb Pabir1 Pacc1 Pbld1 Pcbp1 Pck1 Pdk2 Pecr Pef1 Per1 Perp Pfdn5 Pgap6 Pgk1 Pigu Pip4k2c Pklr
Plbd2 Plekhb2 Plpbp Pnpla2 Pold4 Pole4 Ppp1ca Ppp1cb Ppp1cc Ppp1r36 Ppp2r1b Ppp2r5c Ppp4r3a Prdx1 Prkd3 Prlr Prpsap2 Psma1 Psma6 Psmb4 Psmb7 Psmc5 Ptgds Ptpn11 Pttg1ip
Pyroxd2 Rab11b Rab21 Rab5if Rack1 Raly Rarres2 Rbm3 Reps1 RGD1564906 Rhoa Rhoc Rida Rmdn3 Rnasek Rnf181 Rnf5 Rnh1 Rpl10 Rpp14 Rps19 Rps20 Rpsa Rrp7a S100a16
Sar1b Scn4a Scoc Sdhd Selenbp1 Selenof Selenop Septin4 Serp1 Sert1 Sft2d1 Slc25a10 Slc27a2 Slc3a1 Slc7a12 Slco1a1 Smad5 Smim14 Snw1 Snx3 Spns1 Spred2 Ssr2 Strada Stx4
Sub1 Suclg1 Sulf2 Sult1c2a Sypl1 Tacr1 Tagln Tagln2 Taldo1 Tatdn2 Tceal8 Timm10 Timm8a1 Tmbim6 Tmed2 Tmem14c Tmem252 Tns1 Tpm4 Tprkb Trappc5 Tsc22d3 Tsc22d4 Tsen34 Tspan12
Tspan3 Ttc1 Tuba1b Txndc15 Ube2b Ube2g1 Ubl3 Ubqln1 Ubxn6 Ucp1 Ugdh Umod Upb1 Usp2 Vkorc1 Vmp1 Vps51 Wdr77 Wwc2 Ybx3 Zfp354a Zfx Zfyve21

Down-regulated or lower (227):
Abcb6, Acaa1b, Adamts1, Aifm1, Akr1b1, Akr7a3, Akt2, Alas2, Amacr, Amfr, Anpep, Ap2m1, Apcs, Apoc1, Arid2, Atp5mc1, Atp5mf, Atp5po, Atp6ap2, Bach1, Bckdhb, Bex3, Bmal1, Bola1, Btg2,
Bud31, Calb1, Calm2, Ccdc47, Cdhr5, Cdk19, Cfl1, Cisd3, Clec4a3, Cog2, Col18a1, Coq7, Cox19, Cr1l, Crat, Ctdsp1, Ctsh, Ctsl, Cul3, Cuta, Cwc27, Cx3cl1, Cycs, Cyp2e1, Defb1,
Dek, Dnajc15, Dnajc24, Dph3, Dpp4, Eef1b2, Eef2, Eif2s1, Eif3h, Enpep, Fahd2a, Fam98a, Fbxw5, Fem1b, Flna, Fos, Furin, Fxyd2, G6pc1, Gal, Gc, Ggh, Git2, Glrx3, Gnb1,
Gpx3, Grem1, Gstt1, Gstt3, Gucy1b2, H1f0, Haao, Hadh, Hmgb1, Hnrnpm, Hp, Hsbp1, Hsd11b2, Hypk, Igfbp5, Ip6k1, Irak1, Itpa, Jade1, Kank1, Kansl2, Kifc1, Klc2, Kmt5a, Krt7,
Lamp1, LOC302085, Lrpap1, Lrpprc, Luc7l2, Lypla1, Macroh2a1, Mif, Mmp14, Mob4, Mpp1, Mrpl43, Mtarc2, Naxe, Ndrg1, Ndufa3, Ndufa5, Ndufb11, Ndufb7, Ndufb8, Ndufv2, Nedd8, Nek7, Nid2, Nit1,
Nme2, Nme3, Nomo1, Nrep, Nsa2, Ola1, Os9, Osbpl9, Ostf1, Pah, Park7, Pccb, Pcolce, Phpt1, Plcg1, Popdc2, Prelid1, Prodh2, Prph, Psma5, Psmb3, Psmc2, Psme4, Psph, Pth2r,
PTHR1, Pts, Rab11a, Rab17, Rbbp7, Rbis, Rbm8a, Retsat, Rnaset2, Rnpep, Rpl10a, Rpl12, Rpl21, Rpl23, Rpl32, Rpl39, Rpl6, Rps11, Rps15, Rps6, S100a4, Sae1, Samm50, Sccpdh, Sdc2,
Sdcbp, Sdhb, Skap2, Slc15a1, Slc16a1, Slc22a2, Slc25a4, Smpd1, Sod1, Son, Sparc, Spp2, Sptbn1, Stmn1, Tceal9, Tcp1, Tff3, Tgm2, Tgoln2, Thada, Tmed10, Tmed7, Tmed9, Tmem128, Tmem256,
Tmem50a, Tmem51, Tmem97, Tmlhe, Tmpo, Tpcn1, Trak1, Trappc6a, Trim35, Tst, Txnip, Uqcrc2, Uqcrh, Urod, Use1, Usp3, Vdac3, Vim, Wbp1l, Wdr1, Wdr13, Xpo7, Yars1, Ybx1, Zeb1,
Zfp219, Zfp36l1
